# esculin

Organism: Homo sapiens
Source: DSigDB
Evidence: expression signature from Connectivity Map microarrays

Up in PC3 cells (1):
- ANAPC5 (anaphase promoting complex subunit 5)
